Organism: Homo sapiens
Source: Harmonizome dataset LINCS L1000 CMAP Signatures of Differentially Expressed Genes for Small Molecules
Set type: small molecule perturbation
Association: gene-small molecule associations by differential expression of gene following small molecule perturbation
Measurement: gene expression by L1000 assay

Increased expression (40):
FXYD3, RGS1, KRT18, SLC26A3, MAFF, SPRY2, S100P, DPYSL3, RAMP1, TACSTD2, RASSF2, TFF3, MAGEA3, LRRN3, PTN, MSMB, IRS2, DUSP5, CSNK1E, APLP2, TST, 1060P11.3, HS3ST1, AMIGO2, MYH11,
SORD, SORBS1, CHRDL1, PLAT, ALDH1A3, FABP7, HPGD, NEFH, SH3YL1, MAGEA6, CES1, HSD11B1, HBEGF, DKK1, SDC4

Decreased expression (30):
- H2BC12 (H2B clustered histone 12)
- CHST15 (carbohydrate sulfotransferase 15)
- ZHX2 (zinc fingers and homeoboxes 2)
- MINDY1 (MINDY lysine 48 deubiquitinase 1)
- CD24 (CD24 molecule)
- UGCG (UDP-glucose ceramide glucosyltransferase)
- OPHN1 (oligophrenin 1)
- SDC2 (syndecan 2)
- TMEM45A (transmembrane protein 45A)
- NPTX2 (neuronal pentraxin 2)
- IGFBP5 (insulin like growth factor binding protein 5)
- PPP1R3C (protein phosphatase 1 regulatory subunit 3C)
- RPL37A (ribosomal protein L37a)
- TSPAN7 (tetraspanin 7)
- FAS (Fas cell surface death receptor)
- KAZN (kazrin, periplakin interacting protein)
- RHOB (ras homolog family member B)
- CCN2 (cellular communication network factor 2)
- PLAGL1 (PLAG1 like zinc finger 1)
- CYP1B1 (cytochrome P450 family 1 subfamily B member 1)
- OXA1L (OXA1L mitochondrial inner membrane insertase)
- LRIG1 (leucine rich repeats and immunoglobulin like domains 1)
- H1-2 (H1.2 linker histone, cluster member)
- CRISP3 (cysteine rich secretory protein 3)
- REG1A (regenerating family member 1 alpha)
- H2BC5 (H2B clustered histone 5)
- H2BC6 (H2B clustered histone 6)
- MAN1A1 (mannosidase alpha class 1A member 1)
- SHB (SH2 domain containing adaptor protein B)
- H2BC12L (H2B clustered histone 12 like)

Gene list: BRD-K80738081_resveratrol_MCF7_24_h_0.04_um
